# ACAT1

Organism: Homo sapiens
Source: Harmonizome dataset LINCS L1000 CMAP CRISPR Knockout Consensus Signatures
Set type: gene perturbation
Association: gene-gene associations by differential expression of gene A following perturbation of gene B
Measurement: gene expression by L1000 assay

acetyl-CoA acetyltransferase 1. This gene encodes a mitochondrially localized enzyme that catalyzes the reversible formation of acetoacetyl-CoA from two molecules of acetyl-CoA. Defects in this gene are associated with 3-ketothiolase deficiency, an inborn error of isoleucine catabolism characterized by urinary excretion of 2-methyl-3-hydroxybutyric acid, 2-methylacetoacetic acid, tiglylglycine, and butanone. [provided by RefSeq, Feb 2009] (NCBI Entrez Gene Database, 38)

Increased expression (250):
S100A8, C3, S100A9, CADM1, DKK1, DHRS2, CNTN1, CLU, TPBG, ANXA3, ANOS1, STXBP2, HMGCS1, PROM1, NTRK2, KCNJ16, SGK1, GLUL, CFD, COPS7A, FEZ1, EVI2A, KRT19, LYZ, CCL2,
TGFBR2, S100A11, PSAT1, NUDT9, S100P, NEAT1, FST, BMP4, ID1, BTF3P11, DNAJC6, CSRP3, SLC38A1, TNFSF10, GPRC5A, TMT1A, SDC2, MET, GPC3, IL6, TACSTD2, ATP6V1C1, ASNS, MNAT1, FAM107A,
ADAMTS1, TMBIM1, CPVL, CLDN1, SORL1, VAMP8, CDKN1A, RAB29, PTK2, CD55, SLC31A2, KRT7, CX3CR1, SGCE, POLR2D, CSTA, ADO, TSPAN13, ELL2, HK2, IFI30, FGFR3, AHR, MAFB, H2AZ2,
CLCN4, AGT, FABP4, AQP1, ASS1, SEC14L1, BHLHE41, NCF2, WIPI1, SLC30A1, CAMP, DOCK9, AKR1C3, STC2, CA2, TM4SF1, ZBED2, SLC1A3, UPK1B, SLC17A7, TIMM22, ARMCX3, CHI3L1, FABP7, CEBPB,
SV2B, FABP5, SLC35A3, RRAGA, RAP1GAP2, ADIRF, ANXA1, BICC1, PLK2, APLP2, PSCA, DNMT3A, HSP90AA1, SERPINB8, NUAK1, CXCL8, KRT8, NPY1R, SLC2A10, CD9, FTSJ1, SLPI, OLR1, TNNC1, S100A10,
IL1RN, SERPINA1, ZFPM2, DOK5, F2RL1, TSPAN1, PEA15, ACKR1, FBP1, F3, PXDN, MAL, TYROBP, DDX21, NAV3, MT1E, LARP6, PTPRD, WWC1, PLLP, VSNL1, TIMM17B, ALB, OSBPL3, NIBAN1,
RNFT1, LINC00623, ELK3, SYT1, CAPRIN2, CYRIA, SERPINE2, SERPINB5, MICB, PRNP, RHOBTB3, PRSS3, NLRP2, ASAH1, LMO2, HHEX, CSGALNACT1, STC1, GSTA1, GATM, EGR1, PRRC2C, KCNJ15, EHD3, SARS1,
VTCN1, CD40, TENT5A, MFAP5, SFRP1, GPNMB, CTSS, RFC5, IFIT2, PAN2, GNA15, CXADR, SLC39A14, NUDT4, IL17RB, GSTK1, PBK, SLC1A1, HOXA1, MFAP3L, RNASET2, PDZK1, AP2B1, TOB1, ATF3,
CPD, NFKB2, NTM, NPTXR, GDF15, PCTP, ANKMY2, PLEK2, FGFR2, ID2, TMEM267, C4BPB, FHL1, F13A1, HSD17B2, SHC1, GLIPR1, GNAO1, BMP2, GALNT3, CCNG2, RABGAP1L, PSMC2, HP, MST1R,
ITGA6, NPTX1, SLCO4A1, CCL8, REEP5, KCTD12, REXO2, ANXA2P2, HCK, MARCO, IRS2, MSR1, DENND3, NPL, JAM2, QKI, ENPP1, UBE2H, CXCL14, NRCAM, MT1F, ABLIM1, RSAD2, TGIF1, DAZAP2

Decreased expression (250):
BPHL, HPGD, NVL, SSBP2, COCH, TUBB2A, JCHAIN, NEFH, DEGS1, CA12, LSM5, BCHE, HERPUD1, HOPX, GSTT1, S100A7, WT1, POU2AF1, ACP3, CXCL13, XIC, CTSH, COL3A1, DENND2B, ALDH1A2,
TXLNA, LOXL1, NES, HSD11B2, HSPG2, CEACAM5, POLR2I, NID1, PTP4A3, TARP, DACH1, RAPSN, CD200, GNA11, CEACAM1, KCNN2, NISCH, HSPB1, PCP4, STK10, MEIS2, MPPED2, SPARC, CYFIP2, KRT14,
MARCKSL1, KLK5, ETFB, OPN3, NSG1, FBXO11, SFN, CD81, MME, RIPOR2, MICAL3, KLK3, GREB1, PCNA, SLC22A3, NKX3-1, MLPH, PDZRN3, AOC1, PCK1, MYLK, RGS1, SMTN, ECHDC3, LGALS2,
IGF1, GRB14, ZSCAN31, CRABP2, CHD9, CDC45, PEG3, UXT, CCL20, CCNB1IP1, HOXB6, ADGRF5, CST7, UBE2S, KANK2, SLAMF1, RBPMS, A2M, KLK2, NOTCH3, PRKD1, MRPL12, ISYNA1, SRC, PAEP,
PDHX, SLC5A6, RNF144A, TMC5, CALML5, HMG20B, MSX1, TNFRSF17, GPR183, STAT5B, IDH2, RCAN2, PLCL1, TUBB2B, DHRS11, RNF167, AZGP1, PTGER2, GLS, NINL, CPM, PACSIN2, TM7SF2, OGFOD3, PRKACB,
SERPINB4, QPCT, PAGE4, PDGFRB, ITM2A, MMP12, VKORC1, CD38, SORBS1, TMPRSS2, IL13RA2, IGFBP2, PRMT1, B4GALT6, TM9SF3, NETO2, TMEM158, NR2F1, COL6A2, GAS2, LAMA4, RARRES2, TIE1, ADGRA2, ANO3,
SLC47A1, FHOD3, PRAME, KCNMB1, HOXB7, RUBCNL, AKR1B1, COL18A1, CCL5, RORA, GEM, TMEM45A, PCGF2, TAC1, TMX4, STON1, NELL2, METRN, AKAP8, SELENOP, POLR2L, ITGA4, SLC6A8, HDAC1, SEMA4D,
PDLIM3, HSPA2, PLAT, CDH3, LPCAT1, ALDH3A2, PLCB1, SFTPA2, RAB38, NRIP3, TBL1X, SETMAR, RXYLT1, VAMP5, GPR18, VWA1, UGT2B17, MZB1, MALL, TMEM255A, CD69, NR4A2, TRAF5, GUSBP3, XCL1,
KLK11, CYP39A1, TNFAIP8, NAALAD2, RRBP1, GPER1, CDH1, NDUFA3, ATP6V1D, PHLDA2, SLC25A1, KRT1, SIGIRR, DUSP2, ATP11B, RBM3, TNFSF11, RGCC, PASK, ENPEP, CUL4B, EPHX3, PRSS21, USP18, SEC23A,
PDE4D, PLOD2, SCNN1A, UCHL1, CALML3, WNT4, SLC25A6, NQO2, IL7, SLC25A11, ACSM3, CLCA1, RHCG, MLANA, MAP2K6, NDN, TRIM28, LBH, CD96, TYRP1, COL4A6, TGFB3, BIRC5, DSC1, MRPL23

Link: https://ncbi.nlm.nih.gov/gene/38
